Set: Daidzin_HS-578T
Species: Homo sapiens
Database: Harmonizome dataset Tahoe Therapeutics Tahoe 100M Perturbation Atlas
Description: Daidzin perturbation in HS-578T cell line (Tahoe Therapeutics)
Set type: drug perturbation
Association: gene-drug perturbation associations by differential expression of gene following drug perturbation
Measurement: gene expression by RNA-seq

Increased expression (100):
VEGFA, MYH9, NDRG1, SERPINE1, ITGA2, TM4SF1, KCNMA1, STC1, PRELID2, LOXL2, GOLGA4, ATP13A3, ELL2, EEF1A1, NPM1, TRIO, PDE10A, CALR, TIMP3, TMEM158, CENPF, BHLHE40, RPS6, KLF7, ERRFI1,
MKI67, UBR5, ENO1, TFPI, ASPH, PTMA, TMF1, BNIP3L, TPR, COL6A3, ARRDC3, SPTBN1, CAMTA1, RRBP1, P4HA2, NAV2, INHBA, MACF1, HSP90AB1, DST, BZW1, PPP1R15A, AKAP9, HSPA8, FAM219A,
BIRC6, SBF2, APP, ANKRD12, TNKS, TNIP1, DOCK5, FMNL2, UBC, RPS2, RBM39, STAT1, ANKRD11, SMAD3, ANTXR2, COG5, H1-4, RPS3, RABGEF1, FLNB, SENP5, CENPE, PJA2, RERE, GYS1,
AP3B1, SEC61A1, ANLN, RPL37A, RND3, COL4A1, ANO6, CKAP5, MTSS1, NFE2L1, PTK2, GOLT1B, RAI14, ATF4, IQGAP1, RPS8, YEATS2, ENTPD4, FBXL13, PPFIBP1, HADHA, COL3A1, NUMB, ARFGAP3, RB1CC1

Decreased expression (100):
IGFBP3, GAPDH, SPARC, CADM1, FN1, HSPA5, MT2A, VIM, CXCL8, ALCAM, FNDC3B, PLOD2, FBN1, CDH13, SLC39A14, FTH1, TSC22D2, NKAIN3, CYB5R3, SLC4A7, MARCKS, IER3, EGR1, POTEF, MT1X,
EDIL3, GNB1, PDIA3, LOC112694756, ZFPM2, RBMS3, MBNL1, PALLD, TMSB10, CCND1, IL6ST, COPB2, HMGA1, ACTG1, CSF1, PFKFB4, EGFR, LGALS1, NEDD4L, SPOCK1, ABI3BP, HSP90AA1, NREP, FTL, LAMC1,
NABP1, LOX, TAPBP, NEK10, RYBP, PDLIM5, CNTN5, FLNA, CALD1, ZSWIM6, RPLP0, TRAM1, RAB7A, SLC7A11, COL6A2, ZFAND3, PHLDA1, CDH2, COL7A1, DGKI, MYO10, S100A10, QKI, SH3BGRL3, AGRN,
ICAM1, EIF2AK2, CAV1, PFN1, AHR, FOXP1, VCL, MAP1B, ZNF644, LOC102724023, TPM1, IARS1, GLS2, PNRC1, TRPS1, HSPG2, NOTCH2, SQSTM1, ERO1A, RPL35A, IFITM3, BSG, TIMP2, ZFP36L1, RPL28
